# CRCGN012_HEPG2_24H:G19

Organism: Homo sapiens
Source: Harmonizome dataset Carcinogenome Chemical Perturbation Carcinogenicity Signatures
Set type: small molecule perturbation
Association: gene-small molecule perturbation associations by differential expression of gene following small molecule perturbation
Measurement: gene expression by L1000 assay

endosulfan 40.0 um perturbation at 24 h in HEPG2 (Carcinogenome)

Increased expression (570):
CDPF1, TIMP2, KIFBP, TRIB3, TXNRD1, IGFBP3, LCN2, MYC, INPP1, CIAO3, ARHGEF2, FOSL1, STX1A, P4HTM, MTHFD2, LRP10, SQOR, MICALL1, EGR1, MVP, GFPT1, IER3, GFOD1, CASC3, SQSTM1,
DDIT4, PTPN12, POLD4, PRAF2, ACOT9, CNPY3, IGF2BP2, IL4R, TRIB1, UBQLN2, ATP11B, KCNK1, TOMM34, RELB, DRAP1, MNAT1, KLHL21, CYCS, MAPKAPK5, NUP58, EIF4EBP1, TERF2IP, CAB39, SOX4, GPATCH8,
ZMYM2, H2BC21, SHB, CSNK1E, DNAJB2, RALB, NR1H2, MAPKAPK2, RAB11FIP2, GOLT1B, SH3BP5, PHKA1, MBNL1, PPRC1, BIRC2, UBXN7, AARS1, CDK7, ZNF410, KDM5A, CLPX, OSGIN2, HERPUD1, INPP4B, TICAM1,
VAT1, CAMTA2, ABHD4, ANO1, TRIM13, PPP2R5E, TES, ADGRG1, ANKRD11, CD55, ADO, LOC128125814, PNKP, ATOSB, SOCS2, GARS1, ATP6V1E1, TIPARP, SMAD3, PCDHB11, ZFP36, MTFR1, PPARD, MYH9, PLK3,
CEBPG, SARS1, ZFAND1, CLIP4, TRAPPC14, DHRS7, SH3GLB1, DLGAP4, SMNDC1, BUD31, GDI1, BGN, KRT86, GRB10, GIPC1, BMPR2, DNM1L, RRP12, ASCC1, IFRD1, HDAC7, MICAL2, TMEM184B, ZYX, ABCC1,
P2RY10, UNC13A, RUSC2, EAPP, ZNF195, ABCG1, CYP20A1, HTRA1, NPC1, SEC14L1, PRR15L, MAFF, VPS37B, GPC1, PTPN14, STX5, ITGA5, EPN2, YARS1, GNL2, IKZF1, GREM1, GTPBP2, MMAB, EGFR,
TESK1, MEST, NIBAN1, RFNG, FOXJ3, PSPC1, TP53BP2, HNRNPUL1, CTNNAL1, KDM6B, EPHA2, SERPINE1, LIN37, LARP6, MSN, ALAS1, DDX10, RHOG, JOSD1, MEAK7, MON1B, SERPINB8, TM6SF1, CFLAR, PRKCD,
PLEKHA1, SNW1, DOHH, ABL1, DCP1A, CCPG1, ATF6, CD9, FASTKD5, HSD3B2, YIPF3, MTERF3, IPO13, KLF7, DNAJB14, PPARG, SMG1, CARS1, PPM1A, PRKCQ, MAP7D1, SPINT1, CSNK1G3, NPDC1, CHUK,
PTPRF, LSG1, GHITM, FNDC3B, GFI1, WBP4, ZNF358, SPAG7, KLHL36, HABP4, NOL3, ZC3H15, DUSP6, NCK2, LIF, STN1, EXOC6B, ITGB5, TCP11L1, AHDC1, FHL2, NARS1, DUSP3, SPAG9, PPP1R13L,
SLC20A2, TAF13, SECISBP2L, MBTD1, MOK, SYNJ2, ITCH, NRBF2, C2CD2L, ADPRM, EN1, ETV6, ABCC5, CCSER2, SLC9A3, UBE2W, UPP1, CDC42EP1, VPS4A, HTR2A, EPN3, NT5E, ZNF343, GRAMD2B, ATF4,
MACF1, PUM3, KLHL24, ARL8B, PEX26, PDGFA, RTCA, DOCK10, SYNGR3, GNL3, MEF2D, TBC1D1, ACTN4, NANOS3, MAP1S, ZNF23, ADRA2C, YIPF4, SUMF2, TLN1, GTF2E2, RB1CC1, PHF20L1, PRTN3, TARS1,
BPGM, VAMP2, IARS1, H2BC6, THAP1, TGFB1I1, TRPM6, CMKLR2, ITGA10, RBM15B, KIF26B, PIK3CA, BCL10, CNIH4, ADAM9, MED15, ATXN3, FABP2, INHBA, CSGALNACT2, QPCTL, TEX10, STEEP1, EHD2, PCNX1,
CDK5R1, DRD1, RNMT, UNC5B, BCAT1, BMAL2, RFK, BECN1, RSF1, PTX3, POMZP3, IL5, IL2, SMURF1, PCDH1, LPGAT1, PXDC1, NFKBIB, MAFG, ANKRD40, DNAJB12, TGFB2, LOC127933115, KRT23, LCOR,
SMAD2, BCL2L13, YAF2, TIMM9, NCF2, KAT6A, CLDN4, PLA2G4C, CSRNP2, WDR13, MED8, KLF13, CST7, TNFRSF13B, ZNF12, DUSP8, DNAJC3, MYO6, CDC37L1, IL7R, ANKRD44, AFAP1, ARHGAP22, ZBTB35, IL10,
PPP1R13B, MMUT, ST18, ANXA1, ITGA8, RNF220, ULK1, CTNND1, GNL1, ZMYM5, KYAT3, SMURF2, PPP1R2, CYTH2, H2BC17, LRCH3, SCNN1B, TAF1D, SF3A2, GBE1, PVR, RSPH10B2, PLAUR, SYF2, OPA3,
HPSE, KCMF1, DMTF1, EIF2B2, KRT7, PPP2R5A, CHD1, MMP1, EMP1, IRAK4, SCGB1A1, RWDD1, KCNK2, GADD45A, PADI2, DCUN1D2, MCPH1, FBXW7, TFCP2L1, FUT1, RRAGA, FEZF2, PARVB, AIRIM, RNF113A,
NCALD, EIF4A2, LRRC8B, TNFRSF9, MGLL, NFAT5, ASNS, SBSPON, ZNF430, TNFSF15, SMIM44, RBMX2, MMADHC, SPNS1, USP3, TM4SF1, EIF3A, YY1AP1, CASK, LIM2, DENND4C, MAPK12, ETHE1, SPRYD7, EIF2B5,
SLC35F2, ARL5A, EIF3D, CACNB4, TSTD2, LAMC2, DGKA, IFNAR1, MARS1, RGS10, CHMP5, PSORS1C2, VPS4B, PMAIP1, PTPN4, ARL14, STAM2, ZMIZ1, ARID4B, RHBDF1, CTDSPL, ITGB3, ELAVL3, MARCHF5, GABRP,
MKLN1, ANXA11, DDRGK1, SP100, ST3GAL1, B3GNT3, MAGIX, CORO1A, AGO2, MEAF6, TMEM156, PARP6, TRIM3, RPS6KA2, RASAL2, FGF12, PKN1, STAT5A, IL37, JUN, ARHGAP10, KCTD9, SUN2, SEL1L, MRPS18B,
SPAG1, SPTLC2, GNAI1, CEP170, AIFM2, AZIN2, IL18R1, CCNJ, KRT81, DNAJB9, MGRN1, TMEM204, GABARAPL1, ERCC6, CEACAM1, CCNB1IP1, RMC1, NAPG, TEAD3, ITPR3, H3-4, BAMBI, SNX13, SFXN3, MKRN1,
CERS6, COQ10B, RAB14, VAC14, KLF9, UFC1, POGK, MMP7, BAZ1B, ITPKC, NR3C1, STRN4, PLA2R1, MSI1, ATP13A3, ITGBL1, STIM1, PDGFB, CLCF1, CDC42BPA, ARID5B, BICRAL, GPATCH2L, BICRA, SERINC1,
PCGF1, ZNHIT6, PRPF3, IL2RA, CDK8, IER2, GOLT1A, EPYC, PDCD1LG2, NTAQ1, XPOT, CACNA1C, CYP2A13, SUSD4, CORO2B, TFE3, AP4E1, GOSR1, OR7A10, RBPJ, LMO4, RGCC, SPSB1, N4BP3, CREB5,
NFKB2, MCUR1, CAMK1D, BLTP3B, GRM3, CEBPB, UFM1, IKBKE, KCNJ3, THBD, PTPRS, GABPB1, TBC1D8, CALCOCO2, CRYGB, PURG, MRPL37, EXO5, FRMD4B, ABHD5

Decreased expression (490):
B4GAT1, TCTN1, LSM6, CD320, MYBL2, MELK, CCNB1, PLK1, CCDC86, POLE2, PGAM4, NT5DC2, BLCAP, PSRC1, STUB1, PGM1, HSPB1, DERA, CCNA2, ZW10, SUV39H1, AKR7A2, CDK1, PLEKHJ1, LBR,
TMEM109, ALDOC, NUP85, STMN1, HMGA2, CEBPA, SLC7A5, AURKB, BIRC5, CDC20, POLR1A, ADI1, TARBP1, SOAT2, TOP2A, INTS3, PCCB, PARP1, SLC37A4, ANKRD10, RUVBL1, GTF2A2, UBE2C, EPB41L2, ASF1B,
CCNB2, SLC2A6, ECH1, G3BP1, PTTG1, COG7, GAA, HAT1, THAP11, MLEC, UBE3C, HSD17B11, PSME1, COG4, MRPL12, ITGAE, PAGR1, CHEK2, CDK4, DAG1, PAFAH1B3, PSME2, FBXL12, DECR1, PXMP2,
HADH, HMGCR, CDCA3, NUP62, CBR1, KDELR2, TFDP1, ISOC1, HACD3, SCARB1, POP5, SNRNP25, NIPSNAP1, CASP7, ARFIP2, NLRP2B, GAMT, USP6NL, KIF4A, TBC1D10C, FGFR4, AKAP8, NCAPD2, PCBD1, FDFT1,
IARS2, MRPS7, TRAP1, LDHD, CENPA, FEN1, NCAPG2, CENPX, TEDC2, HNRNPA2B1, CDKN3, GALE, MYCBP, RPA3, PIK3R4, NUP107, SHMT1, HMGCS1, ASPM, ABCB6, TMEM97, EGF, TWF2, ST6GALNAC2, LRIG1,
FANCI, NCAPH, SLC35A1, ZWINT, YKT6, ICAM3, GPS1, PRCP, COG2, IDH1, TMEM14A, PGRMC1, AMDHD2, MAD2L1, TK1, PRUNE1, RPIA, DDB2, MGST2, HSD17B10, CPVL, RFC5, UBE2S, ALG6, HNRNPM,
DNAAF5, PIMREG, GYG2, TRMT5, ERBB2, HMMR, IFT81, PEPD, CCS, TRIP13, UQCR10, HOOK2, SRSF9, QPRT, RXYLT1, PIP4K2B, TRAPPC4, GDF9, DHFR, NISCH, CCND3, EIF2B1, CTSL, CARHSP1, MCM10,
PDZK1, PAXIP1, CDK2, H2AX, CD99, LAGE3, AGL, SERPINF1, WDR77, COPS7A, DTYMK, MRPL16, SLC25A10, CDC37, HDAC1, NUDT1, EZH2, FOXM1, KHK, VPS45, CEP112, DLGAP5, ZNF318, SORD, PSMG1,
BLOC1S1, EMC9, KLHDC2, PBK, CEP43, PHKG2, RNASE7, LMNB1, PCYT2, CDCA8, PDIA5, PROS1, SPAG5, QTRT1, DHRS1, NCAPD3, KIF11, TARBP2, CADPS2, GCDH, POLD1, TROAP, AAMP, AURKA, PEG10,
NRIP1, KIF14, BAX, TNNC2, MIS18A, GLRX5, PYCARD, NME4, ABHD14A, TSPAN4, PLA2G2A, MRGBP, TMEM106C, MRNIP, NENF, CCNE1, KIFC1, CDC25B, BNIP3, BCL7C, SNX17, ARHGAP19, UNC119B, ZNF274, OAZ2,
TNNI1, CCNG1, MRPL23, ORC6, SH3D19, NFRKB, MNS1, SCML2, SNF8, CENPM, FAM111A, YTHDF1, PKIG, TIMM8B, HMGB2, BBS1, PTGES3, GINS1, OCA2, GATD3, EFNA4, ISOC2, CEBPD, HMGN1, OIP5,
PRMT1, COMMD4, UXT, HIRA, POLR2L, NAP1L4, SALL2, LGALS3BP, DBI, TSPAN13, EXO1, ABAT, VAV3, MYF6, LMAN2L, PCNA, CERS4, NDUFC1, THOP1, HMGN3, AVPR1B, AMT, TIMM22, MAP4K4, GALK1,
RRM2, IQGAP2, MATN2, ELOVL2, DNMT3B, DHRS4, CDC6, TRAPPC3, PYGL, SPPL2A, MYOT, ARF5, TSEN2, TMX1, SOD1, HMGN2, APOA1, HGH1, LPCAT1, PYCR1, VKORC1, COLGALT1, EHHADH, PHF10, SRMS,
MYL6B, SPC25, ARL6IP4, GTPBP3, GYS1, PSMB3, ICMT, CPA2, PPP1CA, TTC38, PRPF19, KIF18A, ITGA7, CYBA, GMNN, DPYSL2, GPC3, CTNNB1, PPT2, NLRP4, KDM3A, PPIC, SPATA6, GSTK1, CHCHD7,
ERCC6L, TTR, PRC1, PIGF, PMPCA, TLCD3A, NEK11, PPIF, PPP4C, CLDN15, DPAGT1, ELP5, CKAP2, ACOD1, SPINK4, MSH2, QDPR, UNC119, RIDA, ZCCHC24, ZNF83, HMBS, POLE, PDF, ZNF443,
LOC102724594, UCP2, AURKC, DEXI, CASQ2, SLC5A6, ALDH4A1, FABP5, HNRNPH2, POLR2G, ENDOG, SLC38A10, APOM, SEC61A1, RHBG, RACGAP1, GSTM2, KLHL41, GLT8D1, PSMB4, PDSS1, SHQ1, TEAD1, COQ7, PARM1,
CYB561D2, RMI1, SMPDL3A, AAAS, NPTN, TUBB4B, CETN2, TRMT112, ARL6IP1, FUCA1, CFI, NPY, MYL2, ATAD2, MRPL11, PARN, ITGB3BP, ECI2, COA4, PEBP1, MYL11, TUBG1, CST3, WDR70, SIRT3,
RBFOX1, CDC25A, MARCKSL1, CERK, MSH6, HYDIN, ABHD3, POLA2, ECHS1, POLR2E, WASF1, IGSF1, ISL1, TCTN2, PEX11A, DYNLL1, CAPN10, LSM4, CHRNB1, LYSET, DNMT1, SLC38A3, NDUFAF3, ZFTA, PARPBP,
POLK, GINS2, NBPF3, VSTM4, SRSF3, NDUFS7, SRSF2, EIF3G, VRK1, ABHD17A, IMPA2, DNAJC4, UROS, WRAP53, CRTAP, FIRRM, OCEL1, RNPS1, UTRN, RPS27L, SNX1, MYH2, PREB, ACTA1, MCM3,
ALG8, STK25, PDGFRL, PAAF1, TPM3, CCDC92, SCAND1, SIVA1, ATP2A1, C2CD5, MAP2K2, RNF123, SEPHS1, TSPAN6, MYL1
